Organism: Homo sapiens
Source: Harmonizome dataset Tahoe Therapeutics Tahoe 100M Perturbation Atlas
Set type: drug perturbation
Association: gene-drug perturbation associations by differential expression of gene following drug perturbation
Measurement: gene expression by RNA-seq

Increased expression (100):
- TXNRD1 (thioredoxin reductase 1)
- HSP90AB1 (heat shock protein 90 alpha family class B member 1)
- PABPC1 (poly(A) binding protein cytoplasmic 1)
- TFPI2 (tissue factor pathway inhibitor 2)
- EEF2 (eukaryotic translation elongation factor 2)
- TPM3 (tropomyosin 3)
- XPO1 (exportin 1)
- PHIP (PHIP subunit of CUL4-Ring ligase complex)
- CSDE1 (cold shock domain containing E1)
- NPM1 (nucleophosmin 1)
- RTN4 (reticulon 4)
- TRIO (trio Rho guanine nucleotide exchange factor)
- EEF1A1 (eukaryotic translation elongation factor 1 alpha 1)
- KPNA4 (karyopherin subunit alpha 4)
- TOP2A (DNA topoisomerase II alpha)
- MARCHF4 (membrane associated ring-CH-type finger 4)
- CRIM1 (cysteine rich transmembrane BMP regulator 1)
- PCBP2 (poly(rC) binding protein 2)
- HNRNPA2B1 (heterogeneous nuclear ribonucleoprotein A2/B1)
- CEP192 (centrosomal protein 192)
- OGA (O-GlcNAcase)
- CENPF (centromere protein F)
- PRKDC (protein kinase, DNA-activated, catalytic subunit)
- MKI67 (marker of proliferation Ki-67)
- PPME1 (protein phosphatase methylesterase 1)
- POLR2A (RNA polymerase II subunit A)
- KDM2A (lysine demethylase 2A)
- HSPD1 (heat shock protein family D (Hsp60) member 1)
- SMC4 (structural maintenance of chromosomes 4)
- BBX (BBX high mobility group box domain containing)
- YBX1 (Y-box binding protein 1)
- DYNC1H1 (dynein cytoplasmic 1 heavy chain 1)
- NCAPD2 (non-SMC condensin I complex subunit D2)
- ANKRD36 (ankyrin repeat domain 36)
- NCKAP1 (NCK associated protein 1)
- HNRNPU (heterogeneous nuclear ribonucleoprotein U)
- SINHCAF (SIN3-HDAC complex associated factor)
- ARID2 (AT-rich interaction domain 2)
- NUP58 (nucleoporin 58)
- EIF4B (eukaryotic translation initiation factor 4B)
- HNRNPA1 (heterogeneous nuclear ribonucleoprotein A1)
- ADAM9 (ADAM metallopeptidase domain 9)
- PCNX1 (pecanex 1)
- ANP32E (acidic nuclear phosphoprotein 32 family member E)
- ZNF292 (zinc finger protein 292)
- NUP153 (nucleoporin 153)
- RB1CC1 (RB1 inducible coiled-coil 1)
- SNRNP200 (small nuclear ribonucleoprotein U5 subunit 200)
- CKAP5 (cytoskeleton associated protein 5)
- PLCB4 (phospholipase C beta 4)
- KDM3A (lysine demethylase 3A)
- SLC2A3 (solute carrier family 2 member 3)
- RUSC2 (RUN and SH3 domain containing 2)
- KMT2E (lysine methyltransferase 2E (inactive))
- EIF3A (eukaryotic translation initiation factor 3 subunit A)
- RPL3 (ribosomal protein L3)
- PRPF8 (pre-mRNA processing factor 8)
- DLGAP5 (DLG associated protein 5)
- SYNCRIP (synaptotagmin binding cytoplasmic RNA interacting protein)
- YWHAZ (tyrosine 3-monooxygenase/tryptophan 5-monooxygenase activation protein zeta)
- PALS2 (protein associated with LIN7 2, MAGUK p55 family member)
- PCM1 (pericentriolar material 1)
- PKM (pyruvate kinase M1/2)
- DNAJC5 (DnaJ heat shock protein family (Hsp40) member C5)
- SET (SET nuclear proto-oncogene)
- ENO1 (enolase 1)
- ADAM17 (ADAM metallopeptidase domain 17)
- KIF5B (kinesin family member 5B)
- POLR2B (RNA polymerase II subunit B)
- MIS18BP1 (MIS18 binding protein 1)
- BUB1 (BUB1 mitotic checkpoint serine/threonine kinase)
- IPO7 (importin 7)
- TEAD1 (TEA domain transcription factor 1)
- WNK1 (WNK lysine deficient protein kinase 1)
- PPP3R1 (protein phosphatase 3 regulatory subunit B, alpha)
- CAPZA1 (capping actin protein of muscle Z-line subunit alpha 1)
- CALM2 (calmodulin 2)
- PNN (pinin, desmosome associated protein)
- MYH9 (myosin heavy chain 9)
- SRPK1 (SRSF protein kinase 1)
- LDHB (lactate dehydrogenase B)
- IGF2BP3 (insulin like growth factor 2 mRNA binding protein 3)
- MELK (maternal embryonic leucine zipper kinase)
- COG5 (component of oligomeric golgi complex 5)
- TOP2B (DNA topoisomerase II beta)
- TMPO (thymopoietin)
- THOC1 (THO complex subunit 1)
- CHD1 (chromodomain helicase DNA binding protein 1)
- YES1 (YES proto-oncogene 1, Src family tyrosine kinase)
- RPL41 (ribosomal protein L41)
- SPAG9 (sperm associated antigen 9)
- AFF4 (ALF transcription elongation factor 4)
- UBA6 (ubiquitin like modifier activating enzyme 6)
- PALS1 (protein associated with LIN7 1, MAGUK p55 family member)
- MATR3 (matrin 3)
- OLA1 (Obg like ATPase 1)
- RPRD2 (regulation of nuclear pre-mRNA domain containing 2)
- CHD7 (chromodomain helicase DNA binding protein 7)
- KDM1A (lysine demethylase 1A)
- TAB2 (TGF-beta activated kinase 1 (MAP3K7) binding protein 2)

Decreased expression (100):
- AKAP12 (A-kinase anchoring protein 12)
- GAPDH (glyceraldehyde-3-phosphate dehydrogenase)
- ITPR2 (inositol 1,4,5-trisphosphate receptor type 2)
- THSD4 (thrombospondin type 1 domain containing 4)
- OSMR (oncostatin M receptor)
- MCL1 (MCL1 apoptosis regulator, BCL2 family member)
- YBX3 (Y-box binding protein 3)
- PDE4D (phosphodiesterase 4D)
- TANC2 (tetratricopeptide repeat, ankyrin repeat and coiled-coil containing 2)
- MTHFD1L (methylenetetrahydrofolate dehydrogenase (NADP+ dependent) 1 like)
- VCL (vinculin)
- TMSB10 (thymosin beta 10)
- AFF3 (ALF transcription elongation factor 3)
- PDE10A (phosphodiesterase 10A)
- HMGA2 (high mobility group AT-hook 2)
- AEBP2 (AE binding protein 2)
- RIMS2 (regulating synaptic membrane exocytosis 2)
- HLA-B (major histocompatibility complex, class I, B)
- EIF4G3 (eukaryotic translation initiation factor 4 gamma 3)
- PITPNC1 (phosphatidylinositol transfer protein cytoplasmic 1)
- IMMP2L (inner mitochondrial membrane peptidase subunit 2)
- PRH1 (proline rich protein HaeIII subfamily 1)
- NCOA7 (nuclear receptor coactivator 7)
- IFI6 (interferon alpha inducible protein 6)
- SHANK2 (SH3 and multiple ankyrin repeat domains 2)
- INTS6 (integrator complex subunit 6)
- IGF1R (insulin like growth factor 1 receptor)
- WNT2B (Wnt family member 2B)
- RYR3 (ryanodine receptor 3)
- SCD (stearoyl-CoA desaturase)
- DOCK5 (dedicator of cytokinesis 5)
- GNB1 (G protein subunit beta 1)
- TPT1 (tumor protein, translationally-controlled 1)
- ATXN1 (ataxin 1)
- EGR1 (early growth response 1)
- FMNL2 (formin like 2)
- TAS2R14 (taste 2 receptor member 14)
- FNDC3B (fibronectin type III domain containing 3B)
- PDLIM5 (PDZ and LIM domain 5)
- RNF213 (ring finger protein 213)
- CUX1 (cut like homeobox 1)
- MDGA2 (MAM domain containing glycosylphosphatidylinositol anchor 2)
- PARP14 (poly(ADP-ribose) polymerase family member 14)
- EML4 (EMAP like 4)
- RPL35A (ribosomal protein L35a)
- PHLDB2 (pleckstrin homology like domain family B member 2)
- ZSWIM6 (zinc finger SWIM-type containing 6)
- PTMA (prothymosin alpha)
- ATG7 (autophagy related 7)
- CSGALNACT1 (chondroitin sulfate N-acetylgalactosaminyltransferase 1)
- KCNMA1 (potassium calcium-activated channel subfamily M alpha 1)
- NABP1 (nucleic acid binding protein 1)
- RAD51B (RAD51 paralog B)
- PTPRN2 (protein tyrosine phosphatase receptor type N2)
- CACNA2D1 (calcium voltage-gated channel auxiliary subunit alpha2delta 1)
- ATRX (ATRX chromatin remodeler)
- ZBTB20 (zinc finger and BTB domain containing 20)
- MBD5 (methyl-CpG binding domain protein 5)
- ACTG1 (actin gamma 1)
- AGAP1 (ArfGAP with GTPase domain, ankyrin repeat and PH domain 1)
- EIF2AK2 (eukaryotic translation initiation factor 2 alpha kinase 2)
- WWTR1 (WW domain containing transcription regulator 1)
- STC1 (stanniocalcin 1)
- WWOX (WW domain containing oxidoreductase)
- NF1 (neurofibromin 1)
- MT2A (metallothionein 2A)
- EXT1 (exostosin glycosyltransferase 1)
- EHBP1 (EH domain binding protein 1)
- PATJ (PATJ crumbs cell polarity complex component)
- BASP1 (brain abundant membrane attached signal protein 1)
- EGFR (epidermal growth factor receptor)
- TPM4 (tropomyosin 4)
- TM4SF1 (transmembrane 4 L six family member 1)
- FBXO11 (F-box protein 11)
- RBM39 (RNA binding motif protein 39)
- DENND5B (DENN domain containing 5B)
- RAB7A (RAB7A, member RAS oncogene family)
- IFIH1 (interferon induced with helicase C domain 1)
- HELZ2 (helicase with zinc finger 2)
- ANKS1B (ankyrin repeat and sterile alpha motif domain containing 1B)
- GNAS (GNAS complex locus)
- R3HDM2 (R3H domain containing 2)
- RPL37 (ribosomal protein L37)
- AHNAK (AHNAK nucleoprotein)
- RPS8 (ribosomal protein S8)
- NEK10 (NIMA related kinase 10)
- ITGA2 (integrin subunit alpha 2)
- LOXL2 (lysyl oxidase like 2)
- ERC1 (ELKS/RAB6-interacting/CAST family member 1)
- IER3 (immediate early response 3)
- SUPT3H (SPT3 homolog, SAGA and STAGA complex component)
- SVIL (supervillin)
- RPL31 (ribosomal protein L31)
- HERC4 (HECT and RLD domain containing E3 ubiquitin protein ligase 4)
- PCNX4 (pecanex 4)
- RSU1 (Ras suppressor protein 1)
- DNAH14 (dynein axonemal heavy chain 14)
- ITSN1 (intersectin 1)
- VIM (vimentin)
- LOC102724023 (glutamine amidotransferase class 1 domain containing 3B)

Set: Mozavaptan_NCI-H23
Mozavaptan perturbation in NCI-H23 cell line (Tahoe Therapeutics)
